# Microglia Genes Up-Regulated After Activation PMID15579277

Organism: Mus musculus
Source: Enrichr library HDSigDB Mouse 2021
Set type: gene signatures collected for Huntington's disease research
Resource: https://www.hdinhd.org/

Genes (758):
Aak1, Aamp, Abca1, Abca2, Abcb4, Abcb8, Abcc3, Abcc6, Ache, Ackr5, Acsl4, Acvr2b, Adnp2, Adtrp, Ager, Agfg1, Agpat1, Agr2, Akap10, Aldh1a2, Aldh4a1, Alg3, Alk, Alox15, Alox5,
Alox5ap, Amot, Anpep, Aoah, Aoc2, Apex1, Arf6, Arhgap29, Arhgap5, Arhgap8, Arhgef1, Arid1a, Arid5a, Arid5b, Arl4c, Armc6, Arr3, Art3, Asb4, Ascl1, Asxl3, Atn1, Atp2b4, Atrn, B4galt5,
Baz2a, Bcl10, Bcl2l1, Bid, Bmp6, Bmpr2, Bmyc, Bnip3, Bola2, Bop1, Brca1, Brca2, Brd4, Brme1, Btg4, Bub1, Bud23, C4b, Cacna1g, Cacna2d1, Cacnb2, Cacng3, Cald1, Calm1, Calm2,
Calm3, Calr, Camk1, Camk2g, Card10, Cask, Casp9, Casr, Cav1, Cav2, Cbx2, Ccl1, Ccl11, Ccl17, Ccl2, Ccl20, Ccl22, Ccl4, Ccl7, Ccl8, Ccn1, Ccn2, Ccnd1, Ccr2, Cd14,
Cd163, Cd247, Cd302, Cd4, Cd40lg, Cd44, Cd69, Cd80, Cdc14a, Cdc42, Cdc5lrt1, Cdh11, Cdh2, Cdk14, Cdk16, Cdk8, Cdkl1, Cds1, Ceacam2, Cebpd, Cela3b, Cemip, Cenpx, Cep170, Cep170b,
Cep43, Cfhr1, Cfhr4, Cfi, Cflar, Cggbp1, Ch25h, Chek2, Chgb, Chn2, Cit, Cited1, Clcn2, Clcn3, Clcnkb, Cldn9, Clic5, Clk2, Cln5, Clps, Cmc4, Cngb1, Cnnm2, Cnp, Cnr1,
Col13a1, Col17a1, Col1a2, Col2a1, Col4a6, Commd4, Comp, Coro1a, Cox20, Cox6b1, Crem, Crim1, Crx, Cry2, Cryab, Csf1r, Csf2ra, Ctnnb1, Ctsw, Cxcl12, Cxcl3, Cxcl5, Cyld, Cyria, Dazl,
Dcaf7, Dcx, Ddn, Ddx3x, Ddx3y, Ddx51, Decr1, Dennd3, Dennd4a, Dffa, Dgkg, Dhcr24, Dhfr, Dkk1, Dlg5, Dlx2, Dnajc3, Dnase1l3, Dpysl3, Drc3, Drg1, Dsc2, Dusp1, Dusp4, Dusp5,
Dusp9, Dxo, Dync1li2, E2f4, Efna5, Efnb1, Eif2a, Eif4a3l1, Eif4ebp1, Eif4g1, Eif4g3, Elac2, Elavl4, Elk1, Elk4, Eloa, Eml1, Emp1, Eno3, Enpp1, Enpp2, Entpd5, Epb41l3, Epha5, Ephx2,
Erbb3, Erc1, Erc2, Ercc8, Erf, Ergic3, Esrrg, Ets2, Etv5, Evi2a, F13a1, F2r, F3, Fabp1, Fads1, Fars2, Fat1, Fbln2, Fbp2, Fcgr2b, Fcmr, Fgf4, Fgf8, Fgfr2, Fgl2,
Filip1l, Fkbp1a, Fkbp4, Flnc, Flt1, Fmnl1, Fmod, Fn1, Folh1, Folr2, Fos, Foxc1, Fpr-rs7, Fpr3, Frat1, Frat2, Fscn2, Fstl3, Fubp1, Furin, Fzr1, Gabpb1, Gabra6, Gabrb1, Gap43,
Gas6, Gata1, Gbx1, Gcgr, Gch1, Gdi2, Gdpd5, Gem, Gfap, Gfra2, Gimap3, Gk2, Glb1l2, Glmn, Glrx3, Gm2a, Gna13, Gnao1, Gnaz, Gns, Gpr65, Gpr68, Gpt, Gpx2, Gpx3,
Grb2, Grm1, Grpel1, Gtf2a1, Guca2a, Gykl1, H2ac13, H2ac4, H2bc12, H2bc14, H2bc15, H2bc18, H2bc21, H2bc6, Hbegf, Heg1, Hes1, Hes2, Hesx1, Hif1a, Hk2, Hk3, Hmmr, Hmox1, Hmx1,
Hnf1b, Hoxa4, Hoxd9, Hsp90aa1, Hsp90ab1, Hspg2, Htr4, Htr7, Huwe1, Hyal3, Id1, Id3, Ido1, Ier3, Ifi35, Ifna14, Ift54, Igf1, Igfbp3, Igfbp4, Igfbp5, Ighg1, Ighm, Igll1, Ihh,
Il10ra, Il11, Il12rb1, Il17ra, Il1b, Il1rap, Il1rn, Il33, Il3ra, Il6, Il7r, Inhba, Inpp4a, Insl3, Ints9, Iqsec3, Irf4, Irf8, Irs2, Itga9, Itgav, Itgb3, Itgb7, Itgbl1, Itm2b,
Itpr3, Jak3, Jmjd6, Jtb, Junb, Kcnj15, Kcns1, Kif5b, Klf1, Klf11, Klhdc3, Kmt2d, Krt15, Krt20, Krt7, Kynu, L3mbtl1, Lair1, Lamb1, Lamp3, Las1l, Ldha, Lect2, Lhb, Lman1,
Lpar1, Lrch4, Lrp4, Lrrc41, Ltb, Ly6g6c, Ly75, Lyn, Magea6, Magi1, Malt1, Maoa, Map1a, Map1b, Map3k8, Mapt, Max, Mboat7, Mccc2, Mcm3, Mecom, Med24, Megf9, Meltf, Mep1a,
Mertk, Met, Mettl3, Mfap3, Mfge8, Mgam, Mios, Mknk2, Mlh1, Mllt11, Mmp12, Mmp7, Mmp9, Mpdu1, Mpo, Mpzl1, Mrc1, Mrnip, Mrpl28, Ms4a2, Mst1, Mtcp1, Muc5b, Mvk, Myb,
Mybl1, Myl3, Myl4, Mylk, Myo1b, Myo7a, Ncan, Ncf4, Ndel1, Necab3, Nfat5, Nfatc4, Nfib, Nfic, Nfrkb, Nid2, Nlrp3, Nmnat2, Nop16, Notch4, Nphp1, Nphs1, Nptx1, Nr1d2, Nr4a3,
Nrtn, Nsl1, Nt5e, Ntrk3, Olfml2b, Olr1, Osgep, Otc, Ovol3, P2ry14, P2ry6, Pabpn1, Pak5, Pappa, Papss2, Pax2, Pax3, Pcbp4, Pcgf1, Pde4a, Pde4b, Pde6a, Pdgfra, Pdk1, Pdk3,
Pdpn, Pdzrn3, Pecam1, Pfdn1, Pfn2, Pgap2, Phf20, Phlda1, Phlda2, Phtf2, Pik3r3, Pim1, Pip, Pitpnb, Pkmyt1, Pla2g4a, Plaur, Plec, Plod2, Plpp3, Pls3, Plscr1, Pltp, Pnn, Pola2,
Pou2af1, Ppara, Ppef2, Ppihl, Ppp1cb, Ppp1r8, Ppp2r1b, Ppp2r3a, Prdm2, Prkab2, Prkaca, Prkd3, Procr, Prodh, Prpf4, Prpf4b, Prpf6, Prrc1, Prrc2b, Prss3l, Psen1, Pskh1, Ptafr, Pten, Ptger3,
Ptgs2, Pth, Ptov1, Ptpn1, Ptpn2, Ptpn22, Ptpn7, Ptprj, Ptpro, Ptprs, Ptprz1, Ptx3, Pvalb, Qsox1, Rab31, Rab33a, Rab35, Rab5a, Rab6a, Rack1, Rad23a, Rae1, Rag1, Ramp1, Rapsn,
Rasgrp3, Rb1, Rbm25, Rbpms, Rel, Reps2, Rer1, Rfc5, Rftn1, Rgp1, Rgr, Rgs16, Rgs2, Rhob, Rhobtb1, Rhobtb3, Rnase1, Rnase6, Rnd2, Rnf126, Ros1, Rpa3, Rpe65, Rpl39, Rpp40,
Rrp12, Rsad2, Rtn1, Runx1, Runx3, Ruvbl1, Rxra, S100a4, S100a8, S100a9, S100b, S1pr1, Samd14, Sap25, Sat1, Satb1, Sbf1, Scaper, Scg2, Scg5, Schip1, Scrib, Sdc2, Sephs1, Septin11,
Serpina7, Serpinb8, Serpine1, Serpine2, Sfi1, Sfpq, Sgce, Sgpl1, Sh3gl1, Sipa1l1, Six1, Skap2, Skil, Sla, Slc11a1, Slc15a1, Slc16a3, Slc1a2, Slc25a40, Slc31a2, Slc39a8, Slc5a3, Slc8a1, Slco2b1, Smad1,
Smad7, Smarcd1, Smo, Snapc2, Snrpc, Snx29, Socs1, Sod2, Sorl1, Sp100, Spib, Spink5, Spr, Src, Srd5a1, Srgap3, Srgn, Srp19, Srpk2, Srpx2, Srsf10, Ssbp1, Sst, Sstr3, St8sia4,
Stab1, Stard5, Stk17b, Stk4, Suox, Surf2, Svil, Tab2, Tal1, Tbcd, Tcf7l2, Tcof1, Tctn3, Tfeb, Tfrc, Tgfa, Tgfbi, Tgm2, Thbd, Thbs1, Thbs2, Thbs4, Thrb, Tiam1, Timp1,
Timp3, Tjp3, Tk1, Tle1, Tlr2, Tlr5, Tmbim6, Tmed7, Tmem47, Tmprss15, Tnc, Tnfrsf8, Tnfsf13, Tnni3, Tox3, Tpm1, Tpm2, Traf2, Tram2, Trh, Trib2, Trim3, Tro, Trpv6, Try5,
Tspyl2, Ttll1, Tusc3, Txnip, Tymp, Tyr, Ube2d3, Ube2s, Unc13a, Upk1a, Vamp5, Vapb, Vdr, Vegfa, Vhl, Vipr2, Vps4b, Vps72, Wdr73, Wee1, Wnt5a, Wt1, Wwtr1, Yipf2, Zbed4,
Zcchc24, Zfp36, Zfr2, Zic3, Zkscan5, Zmynd11, Zrsr2-ps1, Zswim8

Study: PMID:15579277
